BRD-U07805514_saracatinib_PC3_24_h_0.04_um
Homo sapiens, Harmonizome dataset LINCS L1000 CMAP Signatures of Differentially Expressed Genes for Small Molecules

Set type: small molecule perturbation
Association: gene-small molecule associations by differential expression of gene following small molecule perturbation
Measurement: gene expression by L1000 assay

Increased expression (35):
- CCND2 (cyclin D2)
- PRKCB (protein kinase C beta)
- RBP1 (retinol binding protein 1)
- L1TD1 (LINE1 type transposase domain containing 1)
- EPB41L3 (erythrocyte membrane protein band 4.1 like 3)
- CYCS (cytochrome c, somatic)
- RETREG1 (reticulophagy regulator 1)
- DNAJC12 (DnaJ heat shock protein family (Hsp40) member C12)
- CDKN1C (cyclin dependent kinase inhibitor 1C)
- TNFSF10 (TNF superfamily member 10)
- HOXA5 (homeobox A5)
- PLS1 (plastin 1)
- COCH (cochlin)
- GPX3 (glutathione peroxidase 3)
- EMP3 (epithelial membrane protein 3 (MAM blood group))
- PROM1 (prominin 1)
- DUSP5 (dual specificity phosphatase 5)
- LYN (LYN proto-oncogene, Src family tyrosine kinase)
- CLIC5 (CLIC family member 5)
- REG1A (regenerating family member 1 alpha)
- PDZK1IP1 (PDZK1 interacting protein 1)
- ETS2 (ETS proto-oncogene 2, transcription factor)
- RNASE1 (ribonuclease A family member 1, pancreatic)
- TMT1A (thiol methyltransferase 1A)
- NLRP2 (NLR family pyrin domain containing 2)
- CYP1B1 (cytochrome P450 family 1 subfamily B member 1)
- CYBA (cytochrome b-245 alpha chain)
- GAS7 (growth arrest specific 7)
- GDF15 (growth differentiation factor 15)
- THBS1 (thrombospondin 1)
- OLFM4 (olfactomedin 4)
- CEACAM5 (CEA cell adhesion molecule 5)
- PLAC8 (placenta associated 8)
- 1060P11.3
- KANK2 (KN motif and ankyrin repeat domains 2)

Decreased expression (53):
DUSP2, CD200, PAM, TM9SF3, HSD17B2, DSP, CCND1, IMPA2, KRT14, SNAI2, LAMA4, TFAP2B, DIPK1A, RTN1, CD59, KRT16, EGR1, RGCC, COL3A1, SPRR1B, PFN2, EGR2, PLS3, HPGD, ADAMTS5,
FUT9, MPZL2, TPM4, NEAT1, GJA1, CALML5, MAOB, GRAMD2B, SERPINB5, CHI3L1, SCGB2A1, ANGPT1, HOPX, GBP2, PERP, COL6A3, KRT6B, SERPINB2, CENPE, LTF, SOX9, MMP9, S100P, EFEMP1, CXCL9,
RPS5, AMIGO2, TPM2
